7d MP
Rattus norvegicus, Enrichr library TG GATES 2020

Set type: genes differentially expressed in rat or human cells and tissues after a compound
Resource: https://toxico.nibiohn.go.jp/english/

Genes (2841):
Arpc5l, Adi1, Lrrc42, Epb41l2, Ano7, Mki67, Steap3, Cyp4v3, Nup153, Ppp1r12a, Gpt, Wac, Orc3, Pkib, BCL2A1A, Fxyd1, Cyp1a2, Pacsin2, Cd200r1l, Amz2, Cyp4a8, Gldc, Igsf6, Them4, Mbip,
Map1lc3a, Ktn1, Mrpl17, Gpr68, Pi4ka, Nqo1, Psmd6, Wdr75, Arhgap24, Gtpbp10, Wwc2, C1qa, Adpgk, H1f0, Irak1bp1, Usp38, Pstk, Sult1a1, Slc35e3, Ankfy1, Lcat, Apcs, LOC100910949, Prdx3, Tp53inp1,
Ptpn11, Sestd1, TMEM181A, Etfb, Elk4, Mfsd1, Mcm7, Mapre1, Med9, Ppp2cb, Ercc8, Zbtb4, Srsf6, Kctd15, Adk, Fam117b, Slc6a12, Hexb, Ccdc167, Fabp2, C5h1orf50, Tle1, Shf, Zfr, Krt18,
Cd302, Dbndd2, Nelfe, Baat, Cdc50b, Sds, Creld1, Yars2, Fmnl2, Ipo13, Mthfd1l, Sebox, Fbxo8, Coq8a, Zfp652, Pcid2, Ezh2, Hid1, Rtn4, Vim, Ifgga2l1, Kif20b, Cops7a, Tpr, Timm10b,
Mrpl45, Eif1a, Stau2, Xpot, C4bpa, Snx16, Tuba4a, Rnps1, Qprt, LOC102546992, Eif6, Aqp7, Akr1b1, Mmd, U2af1l4, Dipk2a, Dennd2d, Gatc, Ddx20, Rnf121, Gipc1, Dph6, Smc4, Ppl, Cyp39a1,
Utp25, Ruvbl2, Spink1, Rgs3, Card19, Brix1, Mad2l1, Tacc2, G6pc3, Vars1, Abcc3, Alg5, Luc7l3, Ext1, Dimt1, Cyp2d3, Pink1, Ttc32, Ddhd1, Suox, Cr1l, Myo1c, Nudt2, Arl14ep, Grn,
Afg2a, Eif3l, Cap1, Selenop, Nectin3, Pfn1, GM13377, Zfp612, Rem2, Lyrm9, Dynlt2b, Gprasp3, Cep57, Dnase2b, Hlcs, Trmt61a, Parp6, Fmo5, Slc38a9, Vnn1, Bspry, Aldh18a1, Rif1, Flot1, H2AW,
Arhgap18, Dmac2l, Cers6, Cct3, Ppid, Slco2a1, Serpina6, LOC102554796, Mthfd1, Isoc1, Nutf2, Atf7ip, Adprm, Taf10, Pnn, Ints14, Gipc3, Cant1, Gpatch11, Gemin8, Itga6, Rnf39, Smoc1, Zc3h14, Abcc8,
Ssu72, Hao2, Paxbp1, Fsd1l, Dnai1, Fahd1, Ribc1, Ppt1, RPS3A1, Uba6, Fhl2, Cdipt, Iqgap2, Washc5, Nucleolin, Eif4g3, Ccdc137, Azgp1, Kcnj15, Xrcc5, Rps15a, Slc46a3, Slc10a2, Aldoa, Uroc1,
LOC102549726, Lsm3, Hsd17b10, Ankrd44, Snrpd1, Pck2, Smc5, Plekhh1, Pabpc1l2a, Mvb12a, Ncdn, Tfr2, Tma16, Banf1, Phf12, Qtrt1, Fabp7, Ccdc34, Il3ra, Ngrn, Tnfsf13, Anxa4, Lancl1, Eif1-ps3, Rab32,
Mbd2, Trim41, Eif3m, Sri, RT1-S3, Macrod1, Pik3r1, Tspyl4, Serpina3n, Eif3d, Zzz3, Gyg1, Cc2d1b, Hmmr, Tmem9, Tasp1, Csrp2, Clcn5, Prkcz, Sdr42e1, Rps24, Bcl10, Thumpd1, Ptges2, Kat14,
Smarca2, Get4, Itgal, Mfge8, Creg1, Ccl26, Cd46, Prkcsh, Cmya5, Washc1, Galk2, Pdcd10, Obp3, Fam216a, Relb, Slc66a2, Haus4, Dnaja2, Rpl7, Ctsl, Polr1e, Mex3d, Tdrd3, Zfp330, C1h11orf24,
Arhgap9, Fbxo15, Pvr, Fam13a, Nsd1, Ubap2, Prrc2a, Thrsp, Zfp280d, Nufip2, Galc, Odc1, C18h18orf54, Znrf2, Slco1a6, Ptprc, Ddc, Uchl3, Slc26a1, Hpcal1, Adam15, GM15772, Mbtps2, Ghitm, Pxmp2,
Tbce, Zpr1, Rpl41, Tax1bp3, Zmym5, Afg3l2, Alkbh1, Wdr73, Rad50, Bkgd, Lin9, Rpl6, Wdr11, Kyat1, Ptrh1, Fads1, Hyls1, Ggh, Bmal2, Sanbr, Tbl1x, Ndst1, Nmi, Alg1, ZFP750,
Pde6d, Fkbp2, Tmem131, Cttn, Loxl1, Slc44a4, Cox16, Rbl2, Klhdc8a, Nceh1, Gpatch4, Polr2m, Smap1, Ptpro, Hes6, Arhgef3, Cyp20a1, Col4a1, Ipo4, Ttc8, Togaram1, Tomm6, Mea1, Nhej1, Tspyl1,
Bmerb1, Atp5if1, Otud7b, Ldlr, Qrsl1, Mrpl21, Etfdh, Arl6, Pdzrn3, Bace1, Slc45a3, Coq4, Rnf20, Plod2, Stk10, Top1mt, Bbs7, Rcor3, Lrp5, Tpd52l2, Mpeg1, Cdt1, Birc2, Oscp1, Pter,
Mex3b, Eogt, Czib, Grb10, Zwint, Cdk4, Arap2, Ghrl, Jam3, Rexo2, Tm7sf2, Mcrip2, Katna1, Bcl3, Cct4, Scamp5, Akr1c1, Fbxl4, Sox7, Bnip1, Sugt1, H2az1, Abracl, Cavin3, Yars1,
Tfrc, Glyat, LOC102550606, Bmf, Flvcr2, Prkcb, Kbtbd2, Ablim3, Sbno1, Kifap3, Epcam, Gnb5, Hps3, Fabp5, C2cd2, CBM2, Clock, Luc7l1, Srxn1, Asf1a, Mboat1, Klhl23, Dync1h1, Rpl24, Syf2,
Snx18, Asl, Slc39a8, Gskip, Eif1ax, Fam181b, Cox17, Adh4, Vma12, Zbtb45, Serping1, Dnaaf9, Sh3bp5l, Cpq, Trmt1, Etfbkmt, Odf2l, Fat1, Uckl1, C2cd2l, Brcc3-ps7, Hspbp1, Nat9, Dazap1, Wdr70,
Ube3al1, Tbcel, Gcdh, Slc8a1, Khk, Wdr43, Cyfip2, Cyp4a1, Hspb1, Urb1, Manba, Bag1, Cxhxorf38, Abcc6, Nr3c1, Cep68, Nxt1, Pwwp3b, Atad3a, Fastkd2, Ogdh, Chsy1, B4galt5, Cyp26a1, Gria3,
Cyp2t1, Prkd1, Gabbr1, Dao, Aoc1, Rcn2, Ipo5, Washc2c, Nol11, Casp4, Plek2, Cd276, Slc22a23, Lgals3, Abhd14b, Ifitm1, Gtpbp4, Bdh1, Nrip3, SCPRO2, Rbl1, Lpl, Ngdn, Psat1, Adrb2, Qtman,
Kif11, Slc23a2, Nde1, Hnf4a, Clec7a, Arhgap5, Rb1, Spring1, Cxcl12, Hnrnph1, Inhbc, Slc27a4, Endov, Nup43, Mlec, Thyn1, Foxh1, Dnajc22, Prom1, Eeig1, Tap2, Bclaf3, Akap7, Enpp3, Gpx2,
Pla2g12a, Pradc1, Tnip2, Lrrc59, Adgre1, Apol7a, LOC100913005, Otc, Gtf2e2, Pabpc4, P4ha1, Ankrd46, Mmut, Ifi30, Capg, Icam1, Hnrnpu, Ddost, Smc2, Mafk, C1h19orf48, Trip4, Taf1b, Jak2, TCPM1,
Ugt2b34l1, Onecut2, Afmid, Ifrd2, Rala, Slc25a24, Prodh1, Wdr18, Sltm, Masp2, Mrpl38, Tstd3, Nr1d2, Tom1l2, Mdk, Polb, Bphl, Nags, Htra2, Oas1a, Flot2, Pfkl, Thbs2, Rhbdf1, Adam8,
Lama5, Clcn3, Ctu2, Ywhab, Slco1b2, Usp13, Aebp2, Ccdc124, Itgb4, Ctsh, Mbd1, Slco1a4, Mt2, Tjp2, Clybl, Rbms2, Pkia, Rae1, Gmfb, Tkfc, Riok3, Hook1, Mx2, Dbp, Dnm1l,
Niban1, Wwc3, Rnaseh2c, Tchp, Fnip1, Lgalsl, Tfcp2, Appl1, Mpdz, Mims2, Med10, Coa5, Nol8, Osbpl3, Cwc22, Arpp19, Lima1, Abcc9, Pfas, Nfkbib, Rgs5, Crlf3, Mybl1, Prdx6-ps2, Adgrf5,
Snx24, Gnpda1, Shtn1, Usp18, Angptl3, Ndrg2, LOC102553917, Slc31a1, Nsun2, Xtbd1, Aig1, Ca1, Hikeshi, Nme1, Trhde, Serpinb1a, Armcx1, Coa3, Mycbp2, Ampd2, Cd63, Anxa5, Cstf2, Kat2b, Glipr1,
Mta3, Zmym6, Ube2n, Tmem140, Afg2b, Tmem234, Txnrd1, Gckr, Tafa1, Ephb6, Arid1a, Kif3a, Cyp2u1, Capn2, Lrp1, Sergef, Grm8, Babam2, Tmem53, Gaa, Rps8, Iqgap1, Apoc2, Pcbp2, Ctsc,
Ddx39a, Acbd6, B3gnt2, Pygb, TIC1, Asgr2, Cenpw, Arhgef28, Arhgdig, Pex16, Apon, Sfxn5, Supt20h, Tp53rkb, Cited2, Eef1b2, Smim22, Fads2, Sctr, Slc6a13, Coro2a, Kcnj11, Gjd3, Efhc2, Rabggtb,
Fetub, Terf2, Gulo, Rrp12, Arhgef19, Tgfbr1, Fndc4, Pla2g15, Npepl1, Kng2, Fam3c, Asxl2, Dap3, Maged2, Net1, Smg8, Naaa, Ggct, Nudt12, Lysmd2, RBM12B1, Rps5, Cab39l, Sdcbp, Ska1,
Gtf3c3, Cdv3, Tmco6, Eci1, Donson, Abtb3, Pafah1b2, Ccnd1, Rbpms, Eif2s1, Agk, Itgav, SMS-PS, Lrfn4, Elp1, Psmb9, Stard13, Ddx46, Farp2, Prmt7, Zmym4, Htatip2, Trim59, Srd5a1, Aspdh,
Pdp1, Lims2, Id1, Rpl11, Polr1d, Pitrm1, Gart, Gtf2f2, Ift25, Thop1, Srfbp1, Tubb5, Ugdh, Tomm5, Ppic, Gtf2f1, Serpina3l, Bmp8a, Otud4, Zfp36l2, Dhx30, Alg12, Smad5, Dhps, Tmem109,
LOC100911719, Tomm70, Pamr1, Mrps2, Pcm1, Cipc, Gsdmd, Gchfr, Psmg4, Melk, Xpo4, Timm13, Rdh7, Ddx1, Sh3d19, Apbb1ip, Unc5b, GM50478, Stard5, Glrx2, U2af1, Asb1, Rbm15, Selenow, LOC100910424,
Sema3c, S1pr2, Slc10a1, Pck1, Slc22a8, Rt1-ec2, Abca8a, Stk11ip, Espl1, Rcbtb2, Cab39, Akr1c19, Ang, Ica1, Ifitm2, Nolc1, Pam16, Fxyd2, Nfe2l2, Itgb3bp, Miga1, Cdip1, Magi3, Foxk2, Tspan3,
Bcdin3d, Mapk8, Esf1, Ly75, Mettl5, Nudt8, Mgmt, Eif2a, Acp3, C8a, Cyp7a1, Clec2d2l2, Rpl18a, Kif21a, Gnai3, Gstm4, Ywhaq-ps1, Bex3, Timp2, Gorab, Ndufv3, Alpl, Rpf2, Tex10, Chdh,
Hprt1, Bcl6, Wdtc1, Rpl23, Mrpl37, C7h19orf25, ZNF182, Nop56, Rras2, Aldh1a1, Ezr, Trim2, Zfp664, Snrpf, Hdac3, Serpinb6a, Wnk1, Tusc3, Tars2, Ulk2, Coro1a, Tns3, Mtmr2, Rbfox2, Pemt,
Efna1, Fn3k, LOC100912002, Dact2, GM9833, CGCT, Aff4, Lrtm2, Kif16b, Armcx3, Rsad2, Cyp3a9, Trib3, Rida, Slc5a6, Tmem38b, Btbd10, Rmdn2, Elovl5, Mef2d, Rad52, Foxa1, Il4r, Dtymk, Cct7,
Mrpl39, Tnfrsf21, Naga, Ttc36, Zng1a, Ca3, Cibar1, Ifi35, LOC103690347, Ikbip, Prkaa1, Slc28a1, Hyal3, Amn1, Pde6g, Lrrc47, Agxt, Bloc1s2, Prmt3, Ehbp1, Tsr1, Tubb6, Dlgap4, Cox6a2, Sardh,
Ier2, Kat2a, Ndc1, Gstm7, Sec14l2, Smchd1, Mapk1, Reep5, Tmem185b, Mars1, Prox1, S1pr1, Aatf, Sparcl1, Atp6v1f, Gramd2b, Nsa2, Dus4l, Dnajc2, Tmem41a, Hnrnpll, Prelid3b, Cct6a, Slc30a10, Trmt10b,
Npl, RT1-CE5, Slc22a17, Rdh10, Gtse1, Pes1, Snrpd3, Rtn4rl2, Rpl18, Vps35, Lgmn, Cds1, Vldlr, Etfrf1, Macir, Cacul1, Sptbn1, St6gal1, Arpc3, Vtn, Mdm2, Trim36, Kgd4, Cyp2j3, Plekha1,
Mcee, Pgam5, Zfp568, Abcg5, Fkbp11, Lyrm7, Ccnc, Eef1e1, Rnase4, Rlf, Hadhb, Eif4e3, Usp9x, Sln, Hnrnpa3, Pprc1, Srek1, Spg7, Cgref1, Napsa, Acot2, Pcna, Nt5c3b, Selenon, Cutal,
Tspan8, Col1a2, GM11808, Ash2l, RT1-Ba, Glyctk, Id2, Cks2, Neu2, Tpm3, Gstm3, Arpc1b, Gbgt1, Tp53inp2, Heatr1, Prlr, Rrp1, Isoc2a, Myo7b, Zscan5b, Baz1a, Zfp455l1, Ppp1r7, Wdr31, Ralgapa1,
Dcaf11, Pawr, Flii, Osgin2, Rangrf, Itih1, Eif2s3, Mccc2, Afm, Aimp2, Gpatch8, Ehd4, Cmtm7, Trappc4, Hspb6, Cstb, Lamc2, Nono, S1pr3, Tysnd1, Xpo5, Commd6, R3hdm2, Acat1, Hscb,
Tmem135, Slc16a10, Nup37, Pex19, Nus1, Sectm1b, Dyrk2, Lsr, Ccne2, Eppk1, Kif22, Neurl3, Strn4, Zfp763, Cdk8, Mettl15, Ankrd10, Slc48a1, Magee1, Galp, Sptan1, Hacl1, Eef2, Mfsd2a, Lamb1,
Cotl1, Znrd2, Eif4ebp1, Lgals1, Dap, Acbd3, Pdhx, Tmem161b, Pklr, Hdc, Icoslg, LOC500013, Tbl1xr1, Lzts1, Fbxo9, Ptcd3, Nol9, Pgap2, Serpind1, Psmd11, Rps16, Pfdn1, Paqr9, Umps, Dsc2, Eif1ad,
Gps1, Zfat, Rxra, Spice1, Arl13b, Thg1l, Msrb2, Ttc3, LOC100912041, Arl10, Dpyd, Ahcy, Slc25a32, Bcl6b, Ywhaz, Cdh2, Kmt5a, Cebpz, Ift80, Zmym1, Ptgr3, Cmas, Trim37, Amot, Slc7a5,
Gjb1, Lin7a, Rrs1, Zc3h15, Hnrnpa2b1, Midn, LOC102552343, Ift74, Mrpl53, Nap1l3, Plpp3, U2surp, Spcs1, Abcd1, Rnf141, Dync2h1, Avpr1a, Casp8ap2, Tlr1, Grem2, Tpd52, Vps26c, Ube2j1, Slc16a6, Flywch2,
Bex2, Krt87, C5h1orf210, Aldh1a3, Aldh2, Dkc1, Bicd2, Tardbp, Tspan12, Akr7a3, Sh3gl3, GM20498, Cd163, Etaa1, Sh3bgrl3, Oplah, Lsm2, Saxo6, Slc37a4, Msh3, Sdf2l1, Timm17a, Akr1c3, Cobll1, Hsd17b7,
LOC100912602, Actr2, Ano9, Bnip3, Tmem67, Atp13a1, Fkbp1a, Rpl22, Srd5a3, Ptgfrn, D2hgdh, Svbp, LOC102554026, Kars1, Fntb, Rdh5, Cinp, Ppa2, Ccr1, Dnph1, Tsku, Mrps18b, Por, Rhbdl3, Serpina11,
Pdcd11, Ift52, Cyp4b1, Pde4b, Fbn1, Ppp2r5e, Mphosph6, Papss2, Ncapd2, Hsd17b12, Trim27, Yrdc, Pcnx4, Apmap, LOC102549203, Mrpl24, Dlg5, Acot12, Apip, Pdk1, Rnf168, Cby1, Cdk12, Klkb1, Slc22a7,
Rad23b, Slc13a4, Aldh6a1, Taf1d, Tubg1, Nadk2, Nomo1, Ly86, Eif3k, Plau, Slc6a9, Dio1, Pygl, Eps15, Nkiras2, Smpdl3b, Acot3, Trim24, Arl8a, Nip7, Crip2, Smtnl2, Utp15, Acox3, Dnaaf10,
Zcchc10, Spag9, Msl3, Tinagl1, Lrrc51, Camkmt, Tpi1, Scrib, Rin2, Zranb2, Zkscan1, Dspp, Zyg11b, Wbp4, Cyb5b, Hsdl2, Acot1, Phgdh, Setd7, Nme4, Srpk1, Eif3f, Pxdn, Cdk11b, Mro,
Plcxd2, Clic1, Pmepa1, Polr1a, Mapkapk3, Cyb561, Ggnbp2, Ints6, Arfrp1, Gstcd, Jun, Slc20a2, Selenos, Hps1, Sik2, Rplp2, Scd, Scarb2, Sub1, Nfil3, Rpusd4, Nudt5, Fbp1, GM11575, Abhd1,
Mrpl47, Nme2, Cxadr, Ydjc, Spsb4, Rtraf, Carhsp1, Hgd, L3hypdh, C1h19orf33, Jcad, Trit1, Aadac, Vdac2, Rhoc, Map1b, Svip, Serpinb9, Bbs5, Slc33a1, Cd74, Dnaja3, Lmnb2, Anapc5, Bri3bp,
Usp46, Wee1, Klf11, Nt5e, Ciz1, Gadd45a, Mindy3, INF2Q, Rhbdf2, Ugt2b1, Cd9, Rps6kb1, Mad2l2, Pla1a, Phrf1, Bud23, Dab2ip, Emp2, Bcar3, Thnsl1, Insig2, Ola1, Spata33, Hoga1, Dscc1,
Rasa1, Rbpj, Bfar, Cnn3, Wbp1l, Lox, Igsf11, Lrpprc, Cops4, Phf6, Copa, Nup205, Kdelr3, C8g, Cisd2, Mgat2, Arpin, Abca8, Plec, Prss32, Sack1h, Igfbp1, Dnpep, Sdc2, Calu,
S100a6, Pald1, Rpa3, Cbll1, Amacr, Sesn3, Xdh, Farp1, Gucy2c, Mettl16, Papola, Trip6, Stac3, Dusp22, Trim47, Asns, Cpb2, Tom1l3, Gars1, Lbp, LOC102547700, Actn3, Dcxr, Rybp, Polr3f,
Atp9a, Il1a, Elf1, Hsd17b6, St14, Ifngr1, Wdr74, Rcc2, Golt1b, Hoxd4, Ggt1, Smn1, Cfdp1, Pgrmc2, Zbed3, Arhgap17, Pip4p2, As3mt, Mrpl35, Nsdhl, Actr6, Tcp11l2, Riox2, Anapc2, Slc39a10,
Pard3, LOC100912151, Lyrm2, Dcp1b, Fcer1g, Fxyd5, Il7r, Arid1b, Slain2, Hsd3b1, Atp8b1, Fabp4, Rcan2, Ubr3, Tmx3, Vsig10, Rpl37a, Maged1, Nudcd1, Ppp2r1b, Slc34a3, Ndufaf7, Enc1, Nedd9, Nat8,
Kank1, Slc38a7, Acmsd, Slc19a2, Trmt6, Macrod2, Slc17a3, Lbhd2, Rsrp1, Lcp1, Prkab1, Slc13a5, Mpdu1, Focad, Hspd1, Yeats2, Slc3a2, Ak4, Pbdc1, Etnk2, Lrp3, Apoa5, Htra1, Agfg1, Igfals,
Rnf213, Ppm1g, Ssr2, Spin2b, Serpina3c, Pafah1b1, Meox2, St3gal6, Zwilch, Creld2, Abca3, Utp20, Cyb5r4, Tufm, Ptpn2, Stx6, Tmem120a, Cd68, Rapgef4, Cyp3a18, Phf14, Ldhb, Dtd1, Minpp1, C1qbp,
Tef, Igf2bp3, Nsrp1, LOC501038, Rrbp1, Cfap20, Dhrs7b, Efna5, Glrx3, Psip1, Polr3d, Shq1, Pgm1, Nufip1, Akt1s1, Blnk, Defa5, LOC290071, Rft1, Tnnt2, Bambi, Clip2, Arsb, Dhtkd1, Pafah1b3,
DYNLT1A, Aco2, Cdc42se1, Mtpap, Rbbp8, Krt79, Gas5, Tgif1, Fuca2, Ripk2, Slc38a3, Egln3, Tlcd3a, Nr0b2, Rgl2, Atp6v1c1, Ralgps2, Acly, Eif3g, Nopchap1, Slc46a1, Ccdc66, Smyd5, Ice1, Irgm2,
Cyp2j10, Pdcl1-ps1, Fabp1, Aprt, Zc3h8, Nox4, Ipo11, Enoph1, Gck, Atp6v1d, Pigl, Mgme1, Senp3, Cyp2c13, Mmp12, Hdip1, Bcs1l, Ednrb, PRSS43, Cdh13, Stk17b, Wdr12, Igg-2a, Myh10, Zfp202,
Syne1, Mov10, Mavs, Sez6, Cnpl, Snrpe, Agpat3, Lypla1, Kmo, Ltv1, Cbx5, Papss1, Orc4, Entpd2, Atf4, Gnat3, Slc4a1ap, Mrpl55, Hao1, Dusp1, Rnd1, Gnai2, Eif2d, Cnksr3, Lrrfip1,
Sorbs2, Timcc, Mmp15, Cpsf2, Rrp8, Wdr48, Zfp622, Adprh, Lsm10, Slc36a3, Crem, Slc7a7, Rig1, Fkbp3, Gnb1, Metap1d, Fstl3, Pros1, Rps23, PRDX2-PS2, Atr, Panx1, Adsl, Nup93, Wdr46,
Ppp1r3b, LOC134484068, Rac1, Id4, Cyrib, Hdhd3, Ppp2r2a, Pde3b, Znhit6, Rps11, Ablim1, Xpnpep3, Plod3, Exd2, Ccng1, Edem1, Nmd3, Bcl2l11, KIS2, Slc4a1, Plekha5, Noa1, Mak16, Zswim7, Slc25a25,
Eeig2, Lysmd3, Bdh2, C5l1, Ugcg, Ppp2r2d, Fam8a1, Ppm1k, C20h6orf136, Rfc4, N4bp1, Ift172, Fasn, Timp1, Tamm41, Alkbh2, Ppox, Ndufaf5, Ino80c, Chac1, Serpina7, Capn1, Ceacam1, Tbx3, Mphosph10,
Scfd2, Kifc1, Phf24, Ermard, Snx8, Rras, Fcgr3a, Nkain1, Nxpe2, Rpp38, Pdcd2, Albfm1, Slc12a4, Naa15, Bex4, Phlda2, Hmgcr, Supv3l1, Cdc42ep5, Tmem106b, Ctsz, Stbd1, Pxdc1, Il1rap, Hbe1,
Cd99, Esr1, Tyms, Utp4, Map2k1, Slc4a4, Pabpc1, Tyro3, Cd24, Ifi44, Actn1, N4bp2, Cyb5r3, Map4k4, Acsm2, Mrpl12, Prelid2, Hsd11b1, Cttnbp2nl, Acsm3, Klhdc1, Sparc, Snx2, Acsl1, Hnrnpa1,
Nup155, Plekha8, Prmt5, Exo5, Zfp512, Cln3, Ubtd2, Nsf, Rpl23a, Micall2, C11h21orf91, Mreg, Snrpa1, Med13, Me1, Carm1, Serpinf2, Stom, Ctbp2, Dram1, Plg, Asgr1, Eif3a, Ddx18, Pdlim2,
Rbfa, Gtf2h1, Ucma, Utp14a, Pak1ip1, RNASET2A, Snrnp27, Shank3, Raph1, Cyba, IGF1SL2, Nr2c1, Mat2a, Tmem176a, Atp1b2, Zfp496, Dnaaf5, Ptpn18, Eif3c, Gls2, Arrdc1, Polr3g, Mtch2, Igf2r, Zfand2b,
Mdh1, Appbp2, Wdfy1, Abcc2, Ndufaf3, Tmem245, Slco2b1, Cct2, Exosc8, Trim35, Med23, Pla2g2c, Hmgxb4, Ermp1, App, Thumpd3, Gask1b, Tbc1d31, Ak1, Hook3, LOC100911806, Cdc42, LOC100911038, Nle1, Eif5a,
Aldh3b1, C1qc, Cyp4a3, LOC100912449, Rce1, Arhgef26, Btg2, Eef1d, Mrpl58, Zfp703, Rarb, Ociad2, Cox7a2l, RPS4L, Ppp2ca, Tsc22d2, Lamb3, Steep1, Syap1, Acad11, B3galnt1, Slc1a2, Adora1, Cyp2a2, St8sia3,
Efcab7, Snapc3, Plgrkt, Mta1, Itpr2, Arhgef16, Phf20, Smim1, Mnat1, Nt5dc2, 1810009J06Rikl, Agtrap, Cyb561a3, Nrep, Epb41l5, Zfp770, Smarcb1, Mrto4, Bltp3a, E2f5, Mesd, Gpld1, Itgb1, Pno1, Pus3,
Cpsf3, Hbb-b1, Prpf38a, Zfp704, Ocrl, Lgals3bp, Psma7, Glrx, Ptrh2, Ywhag, Eif2b2, Cmtm6, Akip1, LOC100911946, Mga, Cdkl2, Rnls, Fbxl8, Pbx3, Cidea, Nop9, Col4a3, Hcfc2, Bzw2, Siral2,
Cenpn, Snap29, Ciao2b, Synj2, Kifc3, Tmsb15a, Slc22a30, Cep70, Adam6, Gtpbp2, Rbms1, Mettl2a, Upb1, Tapbp, Pdgfa, Impact, Sec63, RT1-Da, Gpx3, Zfx, Ptbp1, H6pd, Aadat, Tdp1, Trib1,
Perp, Celf5, Ccdc6, Tspo, Tyw3, Ubr2, Noc2l, Rtp3, Gsta3, Kctd3, Pip4k2a, Cstpp1, Alas2, Rpl19, C8b, Dpp7, Nsd3, Elp5, Paqr8, Strn3, Isy1, Mif, Gng12, Guk1, Ip6k2,
Gca, Sdad1, Ppp1r15a, Tex2, Pggt1b, Tpst1, Apela, Rad17, Atoh8, Tmem68, Gpr155, Pa2g4, Vhl, Spire1, Klf9, Slc17a2, Ruvbl1, Gnl2, Zmiz2, Dlc1, Rplp0, Pfdn4, Nfkb2, Proc, Rbck1,
Plin3, Wfdc21, Aimp1, Tmem87b, Dmgdh, Sars1, Mdm4, Snap23, LOC102546432, Npdc1, Scamp4, Antxr2, Atp6v1e1, Adtrp, Vamp5, Ajuba, Edf1, Cxcl16, Tceal1, Dsg2, Chpt1, Cebpg, Ucp2, Abhd5, Vapb,
Epm2aip1, Tdo2, Dock7, Eef1akmt2, Ddx49, Inmt, Laptm5, Smyd2, Pmm1, Slc41a3, Pop1, Dhrs13, St3gal1, Vps36, Lamc1, Ube2e1, Cldn14, Fbxo6, Clec4a3, Abcg8, Rrp7a, Ppil3, Slc25a23, Ppif, Tbl3,
Nedd4l, Wdr3, PSME2B, Arl11, Uap1l1, Uqcc6, Get3, Cd83, Vasp, Poteml2, LOC102556004, Abca5, Pm20d2, Nit2, Nup133, Myl12a, Rnase1l2, Tslig2, Kcmf1, Trmt10a, Rasl11b, Slc18a1, Socs2, Cyp2d4, Epas1,
Acp5, Dnajc15, Ptms, Reep6, Lpxn, Dnajc13, Tent5c, Srp19, Top3b, Zmat3, Dedd, Abcc4, Hsp90ab1, Mtg1, Ftsj3, Flcn, Ap2a2, Tmem184c, Rpl27, Dcaf8, Fam151a, Polr1f, Chordc1, Chpf, Rev3l,
Fggy, Stn1, Sdr39u1, Rpl12, F12, Comtd1, Sh3bgrl, Mvp, Bcor, Dph3, Gnptg, Zscan12, Ssrp1, Shc4, Rhobtb3, Ppm1h, Cish, Zfp90, Igfbp2, Hexim1, Blm, Eif2s2, Dpys, Clpx, Rnf10,
Fermt3, Lasp1, Stk4, Cd44, Itgae, Jpt1, Nfe2l1, Cryz, Asb5, Aida, Tbc1d1, Bcap29, Dlgap1, Tcf20, Rad23a, Inhba, Cdc34, Ccl21, LOC102552369, Them7, Rtp4, Clu, Elovl2, Eny2, Eef1a1-ps1,
Zfp322a, Irs1, Ago2, Snrpd2, Polr1c, Rnf138, Chchd3, Plxna2, Dynll2, Ampd3, Bcar1, Vma22, Tfcp2l1, Rps15, Caprin2, Hook2, Higd1a, Tgfb2, R3hdm1, Pfkfb1, Fundc2, Zfp655, Ddb1, Atp2b2, Acaca,
Maff, Shpk, Impdh2, Nipal2, Apobec1, Hsd17b2, RGD1564480, Lurap1l, C2h4orf33, Stx3, Hmox1, Ssh3, Slc50a1, Disp1, Nvl, Acadsb, Tmbim7, Pold2, Fabp12, Oxr1, Rabgap1l, Dnmt3a, SUPT3, Cd53, Synpo,
Igsf5, Fbxo30, Tomm20, Cep120, Josd2, Dhrs1, Il33, Maoa, Nop16, Dstl1, Rgp1, Eif3b, Col5a2, Nup85, Pus1, Glt8d1, Atl2, Nagk, Omd, Morf4l2, Brk1, Lmna, Ube2l6, Dhdds, Gsr,
Cfhr1, Dhcr7, Ybx3, Erp44, Kcnj8, Anxa2, LOC100911534, Copg1, Clec4a2, Hebp1, Capn5, Prss8, Mafb, Trak2, Ddx27, Mmd2, Evl, Myo1b, Zfp780b, Rbp7, Cox15, Mrpl9, Gucy1b2, Rpl13a, Apex1,
Plpp2, Hmgn3, Lipc, Asah1, Rbbp7, Aldh1b1, Pcgf1, Polr1b, Rpa2, Tm6sf1, Zdhhc2, Maob, Lgr4, Zbtb11, Agrn, Ifngr2, Fam76a, Bola3, Adipor2, Ccni, Slc39a11, Ptgr1, Gpr137b, Gtf3a, Vezt, Nherf2,
Lamtor3, Carmil1, Spata6, Eef2k, Pcgf5, Nup54, Ppan, Iars1, Mrps30, Poll, Kpnb1, Pfkfb3, Zdhhc13, Fgfr4, Tpm4, Trim5, Dusp6, Papolg, Rpp40, Enpp2, Ube2m, Acyp1, Nars1, Serpina3m, St6galnac4,
Pigy, Snapc5, Elapor1, Tmem43, Pld3, Pnldc1, Ocln, Fam174c, Anxa7, Akr1d1, Rab40b, Tubgcp2, Actg1, Acp1, Lrrc8d, Thoc1, Pnisr, CFM1, Tefm, Ca2, Arhgap30, Col4a2, Filip1l, Zcrb1, Tmem147,
Hykk, Mex3c, Tab3, Apoa4, Pold4, Ctps2, Slc22a5, Slc16a13, Mybbp1a, Phtf1, Ddit3, Ccnl2, Mnd1, Axl, RPL31-PS25, Ilf3, Sh3yl1, Aamdc, Abitram, Chac2, Apol9a, Ephx1, Dhx37, Dctpp1, Igfbp7,
Sult1c3, Dcdc2a, Fgl1, Ccdc77, Osgepl1, Tgoln2, Cct8, Epb41l4a, Plscr1, Naca, Cyp4f4, Slc43a1, Tyrobp, Hes1, Pdlim1, Kif23, Edc4, Agmo, Cnnm3, Csnk2a2, Ifi27l2a, Ptk2b, Ift57, Onecut1, Zfas1,
Agtr1a, Grb7, Cars2, Pdcd2l, Nfya, Cmss1, Hebp2, Rab30, Bop1, Naa10, Fkbp5, Ndufaf4, Arsl, Gpnmb, Entpd5, Cadps2, Nifk, Hpf1, Fbxl5, Gnmt, Dcakd, Aif1, Hdgf, Fam89b, Rragc,
Ccar1, Mup4l1, Mindy1, Nop58, Ly96, S100a10, Clpp, Cldn25, Pgs1, Pelo, Abcb1a, Ak6, Etf1, Lyst, Nap1l1, Crebzf, Tsc22d1, Med30, Dtwd1, Babam1, Thoc6, Rnf125, Farsb, Lto1, Bbox1,
Arih1, Ccdc68, Fga, Abcb11, Hycc2, Emc10, Pira2, Larp1b, LOC102551211, Phc1, Otud6b, Gdf15, Hspbap1, Adamts7, Tnfrsf12a, Ddx54, Zfp593, Ivd, Ankrd28, Ppil4, Esrrg, Arhgef2, Ppard, Psmg2, Qars1,
Myg1, Rbm34, Eef1g, Csnk1e, Atrn, Dpt, Coq10a, Ccdc93, Nfu1, Myc, Spint1, Atp2a2, Slc29a1, Adra1b, Acbd4, Klhl13, Aldh1a7, Itgb1bp1, Card10, Dusp4, Cyp2f4, Cc2d2a, Slc25a39, Agpat2, Trim28,
Il6r, Spdl1, Get1, Srpk3, Col6a3, Tceal9, Tmem100, Mtmr7, Mapk9, Dctn6, Tsc22d4, Ltbp1, C7h8orf33, Pak1, Vkorc1, Csf1, Slc60a2a, Nol3, Ctla2a, Traf4, Tfpt, Traf3, Npas2, Itih4, Mgst2,
Mgat4b, Ap3d1, Fdx2, Rell1, Gprc5c, Dctn1, Riox1, Ube2k, Tsx, Nectin2, Orc6, Sel1l, Ddx21, Ly6h, Timm8a1, Zfp688, Gpat4, Arrb2, Thoc5, Tmem106a, MUP8, AMD2, Ces1d, Pfdn2, Cdkn1a,
Pnkd, Decr2, Rfc3, Cct5, Mterf2, Dpysl2, Pdcl3, Tmem82, Fbxw17, Arl4d, Pdia4, Slc35f6, Sult2b1, Akr1b15, Ccdc120, Slfn9, Spsb1, Anp32b, LOC102548374, Rpl27a, Taf4b, Nudt16, Krt19, Cstf3, Kiaa0586,
Paip1, St8sia1, Cdo1, Cblc, Kynu, Cfap298, Slc25a4, Xpo1, Ftcd, Oaf, Patj, Ifrd1, Eif4b, Ticam1, Mtf2, Il1r1, Aftph, F9, Limk2, Zfp639, Pdk2, Atxn7l1, Olr59, Nbn, Arf6,
Nop2, Tifab, Samm50, Rab3d, Nhsl3, Gfra3, Srpk2, Scaper, Usp43, Atf3, Hars2, Det1, Sox4, Btbd3, Slc25a33, Lgsn, Tdrp, Fgf21, Psmg3, Slc2a5, Abat, Snx6, Pex5, Rhob, Paox,
Khnyn, C4bpb, Rragd, Akr1a1, Mdn1, Gss, Lcn2, Rpl4, Gstp3, Sult1c2a, LOC100912093, Noc4l, Sec16b, Trappc6b, Fzd4, Sult1e1, Irs3, Slco1a1, Tspan6, Mib2, Nup210, Ap3m1, Ptpn23, Smarca4, Fgb,
LOC100909491, Mettl22, Ttc7a, Folr2, Trio, Herpud1, Ddit4, Kyat3, Cmpk2, Acot9, Styxl1, Sh3glb1, Lgals2, Adcy5, Nfia, Tnni1, Slc41a2, Trub1, Plk4, Drgx, Scyl2, Slc25a16, Tsg101, Ero1b, Gnl3,
Ripply1, Adhfe1, Ccdc86, Cep41, Cryab, Ebna1bp2, Slc6a6, Urad, Ipo7, S100a11, Aarsd1, Rpl14, Setd4, Riok2, Gne, Rps6ka3, Pdlim7, Caprin1, C1qb, Unc93b1, Ca11, Cpsf6, Kansl1, Klf6, Prcd,
Inpp1, Cyria, Gpc3, Basp1, Poglut2, Slc39a6, Rcn1, Apom, Sesn1, Gosr2, Slc20a1, Lyrm1, Faap20, Slc25a13, Nupr1, Snx5, Cdca7, Clasp1, Aplnr, Pycr2, Rtca, Mbl1, Trip12, Arhgap11a, Surf4,
Gga2, Gnl1, Il2rg, Spp1, Snx10, Aen, Lyplal1, Sall1, Ptprs, Oga, Nphp1, Stard4, Pdcd4, Krtdap, Aspg, Myo5b, Cfhr4, Fxr1, Ccdc92, Tmed3, Iyd, B4galt6, Reep3, Ift122, C2cd5,
Spata7, Acot4, Gstp1, Aktip, Cideb, Bola2, Ino80b, Ugt2b7, Pomgnt1, Ndrg1, Sec13, Rnpc3, Mapre3, Uri1, Nudcd2, Eci3, Cldn10, Ywhah, Zbtb21, Me2, Myadm, Rara, Gar1, Foxa3, Lztfl1,
Dnaja1, Plekhb1, RT1-M3-1, Tmem37, Crat, Nsmce2, Wars1, Sv2b, Arhgdia, Tagln2, Enpp4, Nrbp2, Ethe1, Ddx39b, Rps6ka5, Zc3h13, Eif3i, Apoh, Chchd6, Cptp, Lrrc36, Lpcat1, Apoc3, Fam110a, Akap5,
Ttpa, Polr3c, Ctdsp1, Ctps1, Itsn2, Cyp4f6, Ranbp17, Ncoa5, Ptprd, Myo5a, Wtap, Sgcb, Tnpo1, Selenom, Trim32, Dab1, Tmem86a, Agfg2, Prodh2, Exosc1, Btg3, Adgrb1, Hyou1, Pus7l, Zfp955a,
Tmem184b, Irak2, Zfp68, Slc66a3, Dus1l, Cdc23, Pet100, Akap13, Tlr7, Pik3c2g, Serpina4, Vxn, Cyp1a1, Vwa8, Tep1, Fbxl17l1, Ift81, Poglut1, Gstz1, Mest, Znrf1, Nab1, Nrg1, Rpl34, Eri2,
Slc25a48, Slc25a28, Aass, Strn, Tnfaip3, Chchd5, Nob1, Hivep1, Rps3, Cystm1, Fads3, Dpcd, Eif2b3, Tmem14a, Rpl35, Pals2, Cep104, Sepsecs, Mtap, Pusl1, Gulp1, Strbp, Diablo, Agap1, Amdhd2,
Reps1, Plin2, Zdhhc23, Nme6, Gclm, Pla2g6, Extl1, Zfp143, Bysl, C10h17orf58, Otulinl, Slc25a44, Slc7a1
